Organism: Homo sapiens
Source: Harmonizome dataset Carcinogenome Chemical Perturbation Carcinogenicity Signatures
Set type: small molecule perturbation
Association: gene-small molecule perturbation associations by differential expression of gene following small molecule perturbation
Measurement: gene expression by L1000 assay

Increased expression (42):
ABCC5 DYNLT3 RRS1 MCOLN1 UBQLN2 MAPKAPK5 ADGRE5 P4HTM PLCB3 STAP2 MYLK PPARG CARMIL1 AGL PRR15L NOSIP TGFBR2 FZD7 ICAM1 HEBP1 DYRK3 TBC1D31 JADE2 LPAR2 TESK1
GSTZ1 GDPD5 CHN1 PNPLA6 SRC PTK2 OSMR GABPA DIPK1A SEMA3A BAX GADD45A PTPN14 RAB11FIP1 DCUN1D4 IL1B MBNL2

Decreased expression (36):
- HSD17B11 (hydroxysteroid 17-beta dehydrogenase 11)
- NRIP1 (nuclear receptor interacting protein 1)
- IDH1 (isocitrate dehydrogenase (NADP(+)) 1)
- MRPS2 (mitochondrial ribosomal protein S2)
- CDC25B (cell division cycle 25B)
- LDHD (lactate dehydrogenase D)
- CNDP2 (carnosine dipeptidase 2)
- DNM1L (dynamin 1L)
- HERPUD1 (homocysteine inducible ER protein with ubiquitin like domain 1)
- IARS2 (isoleucyl-tRNA synthetase 2, mitochondrial)
- SLC7A5 (solute carrier family 7 member 5)
- NT5DC2 (5'-nucleotidase domain containing 2)
- ADI1 (acireductone dioxygenase 1)
- OXA1L (OXA1L mitochondrial inner membrane insertase)
- SNX11 (sorting nexin 11)
- HEATR1 (HEAT repeat containing 1)
- TOR1A (torsin family 1 member A)
- CCNB2 (cyclin B2)
- FBXL12 (F-box and leucine rich repeat protein 12)
- HMGCS1 (3-hydroxy-3-methylglutaryl-CoA synthase 1)
- CCNH (cyclin H)
- TWF2 (twinfilin actin binding protein 2)
- DDIT4 (DNA damage inducible transcript 4)
- BIRC2 (baculoviral IAP repeat containing 2)
- EIF5 (eukaryotic translation initiation factor 5)
- TBC1D13 (TBC1 domain family member 13)
- WASHC4 (WASH complex subunit 4)
- PSMB10 (proteasome 20S subunit beta 10)
- MAPK13 (mitogen-activated protein kinase 13)
- SPECC1L (sperm antigen with calponin homology and coiled-coil domains 1 like)
- LGALSL (galectin like)
- STMN1 (stathmin 1)
- PSMD1 (proteasome 26S subunit, non-ATPase 1)
- ILK (integrin linked kinase)
- LGMN (legumain)
- PPM1A (protein phosphatase, Mg2+/Mn2+ dependent 1A)

Gene set: CRCGN009_HEPG2_24H:G22
diethyl 2-[(dimethoxyphosphoryl)sulfanyl]succinate 2.53 um perturbation at 24 h in HEPG2 (Carcinogenome)
